Set: LJP006 HME1 24H-PI-103-0.12
Species: Homo sapiens
Database: Enrichr library LINCS L1000 Chem Pert
Set type: genes differentially expressed after treatment with a drug or compound
Resource: https://clue.io/

Up-regulated or higher (73):
AMIGO2, IFITM1, LOC100505650, GRN, SQSTM1, SPOCK1, ASMTL, TUBA1A, DEFB1, EIF2S3, SPON2, SHC1, VAT1, RGS5, SAT1, SEMA5A, SLC2A10, NOP53, CEACAM5, CEMIP, TFPI2, MAFF, SOD2, ACKR3, KLF4,
PRUNE2, SCGB2A1, APLP2, CAMK2N1, JAG1, TNFSF10, ATM, IGFBP7, F2RL1, PABPC4, DKK3, RGS10, FBLN1, DUSP10, BCL11A, PAN2, KCNMA1, PLCB4, IGF2BP2, FGFR1, LEFTY1, IFI6, FYN, DUSP4, EGFR,
OLFM4, SPINK1, ST18, MN1, MFAP5, MAP1B, SPINK2, NPDC1, HMGA2, GADD45B, OPTN, CLCA2, IRS2, SSR3, SNHG32, SLCO3A1, ASRGL1, SWAP70, PROM1, MTSS1, GREM1, CASP2, FEZ1

Down-regulated or lower (65):
- CDCA3 (cell division cycle associated 3)
- POSTN (periostin)
- DNAJB1 (DnaJ heat shock protein family (Hsp40) member B1)
- ELF5 (E74 like ETS transcription factor 5)
- EBP (EBP cholestenol delta-isomerase)
- RAD51C (RAD51 paralog C)
- EMP2 (epithelial membrane protein 2)
- ANXA3 (annexin A3)
- DHCR7 (7-dehydrocholesterol reductase)
- FOXM1 (forkhead box M1)
- GYG1 (glycogenin 1)
- AURKB (aurora kinase B)
- CDK1 (cyclin dependent kinase 1)
- ENO1 (enolase 1)
- MELK (maternal embryonic leucine zipper kinase)
- PLK1 (polo like kinase 1)
- INSIG1 (insulin induced gene 1)
- ASNS (asparagine synthetase (glutamine-hydrolyzing))
- LTF (lactotransferrin)
- BIRC5 (baculoviral IAP repeat containing 5)
- AURKA (aurora kinase A)
- KPNA2 (karyopherin subunit alpha 2)
- MSMO1 (methylsterol monooxygenase 1)
- SPC25 (SPC25 component of NDC80 kinetochore complex)
- PBK (PDZ binding kinase)
- CDKN3 (cyclin dependent kinase inhibitor 3)
- KIF14 (kinesin family member 14)
- CCNA2 (cyclin A2)
- TENT5A (terminal nucleotidyltransferase 5A)
- CBR3 (carbonyl reductase 3)
- RAD23B (RAD23 nucleotide excision repair protein B)
- DDX10 (DEAD-box helicase 10)
- HMOX1 (heme oxygenase 1)
- FABP7 (fatty acid binding protein 7)
- CIT (citron rho-interacting serine/threonine kinase)
- CYP51A1 (cytochrome P450 family 51 subfamily A member 1)
- IDI1 (isopentenyl-diphosphate delta isomerase 1)
- CDC42 (cell division cycle 42)
- TK1 (thymidine kinase 1)
- CCNF (cyclin F)
- TPX2 (TPX2 microtubule nucleation factor)
- AQP3 (aquaporin 3 (Gill blood group))
- HMMR (hyaluronan mediated motility receptor)
- PON2 (paraoxonase 2)
- KIF20A (kinesin family member 20A)
- NPY1R (neuropeptide Y receptor Y1)
- TACC3 (transforming acidic coiled-coil containing protein 3)
- DDIT4 (DNA damage inducible transcript 4)
- YKT6 (YKT6 vesicular SNARE protein)
- HMGCS1 (3-hydroxy-3-methylglutaryl-CoA synthase 1)
- NR2F2 (nuclear receptor subfamily 2 group F member 2)
- LMO4 (LIM domain only 4)
- CENPA (centromere protein A)
- CENPE (centromere protein E)
- MALL (mal, T cell differentiation protein like)
- GLIPR1 (GLI pathogenesis related 1)
- SDHC (succinate dehydrogenase complex subunit C)
- KIF18B (kinesin family member 18B)
- DLGAP5 (DLG associated protein 5)
- UBE2S (ubiquitin conjugating enzyme E2 S)
- CNN3 (calponin 3)
- PEG10 (paternally expressed 10)
- CEP55 (centrosomal protein 55)
- SCD (stearoyl-CoA desaturase)
- DBF4 (DBF4-CDC7 kinase regulatory subunit)
